# LJP006 MCF7 24H-XMD-1150-0.37

Organism: Homo sapiens
Source: Enrichr library LINCS L1000 Chem Pert
Set type: genes differentially expressed after treatment with a drug or compound
Resource: https://clue.io/

Up-regulated or higher (16):
STXBP1 ADAM10 CITED2 KRT5 CAST TRIM2 RGCC PRAF2 HDGFL3 H2BC21 SGK1 EPS8 LAPTM4B MT1M H1-2 ALDOC

Down-regulated or lower (30):
- TRIP6 (thyroid hormone receptor interactor 6)
- MAFF (MAF bZIP transcription factor F)
- PDGFC (platelet derived growth factor C)
- TLR4 (toll like receptor 4)
- MFAP4 (microfibril associated protein 4)
- IL17RB (interleukin 17 receptor B)
- GUSBP3 (GUSB pseudogene 3)
- ICAM3 (intercellular adhesion molecule 3)
- FHL2 (four and a half LIM domains 2)
- JADE2 (jade family PHD finger 2)
- PLAAT4 (phospholipase A and acyltransferase 4)
- POLE2 (DNA polymerase epsilon 2, accessory subunit)
- ASPN (asporin)
- ZNF652 (zinc finger protein 652)
- TSPAN8 (tetraspanin 8)
- SPINK1 (serine peptidase inhibitor Kazal type 1)
- HMG20B (high mobility group 20B)
- CAPN1 (calpain 1)
- MCTP1 (multiple C2 and transmembrane domain containing 1)
- GDF15 (growth differentiation factor 15)
- EMP3 (epithelial membrane protein 3 (MAM blood group))
- SLC35E1 (solute carrier family 35 member E1)
- COL6A2 (collagen type VI alpha 2 chain)
- COL5A1 (collagen type V alpha 1 chain)
- PDE4C (phosphodiesterase 4C)
- SORD (sorbitol dehydrogenase)
- TRIB3 (tribbles pseudokinase 3)
- CXCL14 (C-X-C motif chemokine ligand 14)
- ESR1 (estrogen receptor 1)
- AXL (AXL receptor tyrosine kinase)
